Organism: Homo sapiens
Source: Harmonizome dataset Tahoe Therapeutics Tahoe 100M Perturbation Atlas
Set type: drug perturbation
Association: gene-drug perturbation associations by differential expression of gene following drug perturbation
Measurement: gene expression by RNA-seq

Increased expression (100):
- IGF2 (insulin like growth factor 2)
- DDX1 (DEAD-box helicase 1)
- MEIS2 (Meis homeobox 2)
- GBE1 (1,4-alpha-glucan branching enzyme 1)
- CDH10 (cadherin 10)
- SOS1 (SOS Ras/Rac guanine nucleotide exchange factor 1)
- FAM13A (family with sequence similarity 13 member A)
- MAP1B (microtubule associated protein 1B)
- REV3L (REV3 like, DNA directed polymerase zeta catalytic subunit)
- HELZ (helicase with zinc finger)
- MEF2A (myocyte enhancer factor 2A)
- HSP90AB1 (heat shock protein 90 alpha family class B member 1)
- CD36 (CD36 molecule (CD36 blood group))
- SCN9A (sodium voltage-gated channel alpha subunit 9)
- ZNF292 (zinc finger protein 292)
- ANGPT1 (angiopoietin 1)
- EEF2 (eukaryotic translation elongation factor 2)
- UBR5 (ubiquitin protein ligase E3 component n-recognin 5)
- MBNL2 (muscleblind like splicing regulator 2)
- LINGO2 (leucine rich repeat and Ig domain containing 2)
- TRIO (trio Rho guanine nucleotide exchange factor)
- YEATS2 (YEATS domain containing 2)
- DST (dystonin)
- TOP2A (DNA topoisomerase II alpha)
- LRFN5 (leucine rich repeat and fibronectin type III domain containing 5)
- LIMCH1 (LIM and calponin homology domains 1)
- RBPJ (recombination signal binding protein for immunoglobulin kappa J region)
- FNDC3B (fibronectin type III domain containing 3B)
- SLITRK6 (SLIT and NTRK like family member 6)
- PTPRD (protein tyrosine phosphatase receptor type D)
- NFE2L1 (NFE2 like bZIP transcription factor 1)
- ADGRG6 (adhesion G protein-coupled receptor G6)
- PDE4D (phosphodiesterase 4D)
- ZNF148 (zinc finger protein 148)
- KCTD3 (potassium channel tetramerization domain containing 3)
- SPTBN1 (spectrin beta, non-erythrocytic 1)
- MYCN (MYCN proto-oncogene, bHLH transcription factor)
- PIAS2 (protein inhibitor of activated STAT 2)
- KMT2E (lysine methyltransferase 2E (inactive))
- ARHGAP9 (Rho GTPase activating protein 9)
- ASCC3 (activating signal cointegrator 1 complex subunit 3)
- GULP1 (GULP PTB domain containing engulfment adaptor 1)
- LRBA (LPS responsive beige-like anchor protein)
- PRSS12 (serine protease 12)
- DYNC2H1 (dynein cytoplasmic 2 heavy chain 1)
- EYA1 (EYA transcriptional coactivator and phosphatase 1)
- RFX7 (regulatory factor X7)
- LAMC1 (laminin subunit gamma 1)
- PTEN (phosphatase and tensin homolog)
- BBX (BBX high mobility group box domain containing)
- BNIP3L (BCL2 interacting protein 3 like)
- EGLN1 (egl-9 family hypoxia inducible factor 1)
- ESYT2 (extended synaptotagmin 2)
- FNBP1 (formin binding protein 1)
- PCBP2 (poly(rC) binding protein 2)
- MMAB (metabolism of cobalamin associated B)
- PSD3 (pleckstrin and Sec7 domain containing 3)
- CENPF (centromere protein F)
- DTNA (dystrobrevin alpha)
- MXI1 (MAX interactor 1, dimerization protein)
- DDIT4 (DNA damage inducible transcript 4)
- TMEM131 (transmembrane protein 131)
- FRMD6 (FERM domain containing 6)
- HMBOX1 (homeobox containing 1)
- UBA6 (ubiquitin like modifier activating enzyme 6)
- PLCB1 (phospholipase C beta 1)
- ATP2B4 (ATPase plasma membrane Ca2+ transporting 4)
- NFAT5 (nuclear factor of activated T cells 5)
- NDRG1 (N-myc downstream regulated 1)
- LGR5 (leucine rich repeat containing G protein-coupled receptor 5)
- PPFIBP1 (PPFIB scaffold protein 1)
- ASPH (aspartate beta-hydroxylase)
- PCDH9 (protocadherin 9)
- PCM1 (pericentriolar material 1)
- ZMIZ1 (zinc finger MIZ-type containing 1)
- NAMPT (nicotinamide phosphoribosyltransferase)
- PPM1D (protein phosphatase, Mg2+/Mn2+ dependent 1D)
- CD46 (CD46 molecule)
- NGLY1 (N-glycanase 1)
- ITPRID2 (ITPR interacting domain containing 2)
- NEK7 (NIMA related kinase 7)
- RALYL (RALY RNA binding protein like)
- NCAM2 (neural cell adhesion molecule 2)
- BCAT1 (branched chain amino acid transaminase 1)
- RTN4 (reticulon 4)
- SCARB2 (scavenger receptor class B member 2)
- EPHA3 (EPH receptor A3)
- SET (SET nuclear proto-oncogene)
- BNIP3 (BCL2 interacting protein 3)
- ARFGEF1 (ARF guanine nucleotide exchange factor 1)
- TET2 (tet methylcytosine dioxygenase 2)
- SDK1 (sidekick cell adhesion molecule 1)
- WDR43 (WD repeat domain 43)
- MLLT10 (MLLT10 histone lysine methyltransferase DOT1L cofactor)
- SOX9 (SRY-box transcription factor 9)
- RAB30 (RAB30, member RAS oncogene family)
- ENPP2 (ectonucleotide pyrophosphatase/phosphodiesterase 2)
- SYT1 (synaptotagmin 1)
- PDK3 (pyruvate dehydrogenase kinase 3)
- TRIM9 (tripartite motif containing 9)

Decreased expression (100):
GAPDH, VCL, PTMA, TPT1, HSPA5, HSP90B1, RPL38, RPL34, ZSWIM6, EXT1, RPL19, LSAMP, RPS6, RPLP1, RPL23, RPL35A, TPM1, ACTG1, EGR1, TMSB10, RPS24, COL1A1, FMN1, RPL31, IER3,
NALF1, THSD4, EIF1, RPS19, TLE4, GLCCI1, CUX1, VMP1, TIMP3, RPL32, BCAS3, RPL12, RPL26, TPM4, H3-3B, ASH1L, DNAH14, S100A9, RPL37A, BMPR2, HSP90AA1, RPS27A, RPS23, MCL1, FNDC3A,
CCDC47, HNRNPH1, BPTF, RPS11, VIM, RPL7A, STK38L, CPED1, FTL, NPAS2, RPS21, RPL36A, PRKCA, B2M, INTS6, MED13, NAP1L1, CANX, SLIT2, RPS15, FERMT2, AKAP12, ANKHD1, HIP1, RPLP0,
RPS29, GREM2, RPL36, P4HB, GPATCH8, PLAT, RPS3, RPS25, RSL1D1, RPL11, RIGI, PCNX4, SP100, ATRX, SIK2, THBS1, RPS27, SOX4, PDLIM5, AHNAK, MYO1E, RPL7, EHMT1, IRF2BP2, ZNF609

Gene set: Pexidartinib (hydrochloride)_CHP-212
Pexidartinib (hydrochloride) perturbation in CHP-212 cell line (Tahoe Therapeutics)
